# OPA1

Organism: Homo sapiens
Source: CM4AI KOLF21J CRISPRi Gene Perturbation Atlas, Harmonizome

Up-regulated genes (317):
WNT16, KMT2A, SEMA5B, KCNK10, MID2, SULT1A3, MEP1B, TEX101, TBX20, CFAP65, JPH2, FIMP1, PCP4, JRKL, DYDC2, AQP3, UCN, NPIPB7, C8orf74, ARHGAP40, MESP2, MSC, RBP4, CNR1, PRH2,
KDM6B, MXD1, GYPB, IRF5, COG1, RNF6, IL10RA, NLRX1, TRPC1, GSTM2, PSKH2, SKAP1, ADRA2A, FBXW8, HHIP, SVIP, ZNF536, AKR1D1, FBXL14, LSMEM1, NAPSA, ID2, ZNG1F, CALML6, PRSS41,
NEFH, HEY1, SHOX2, TMEM74B, CBLIF, GABRG1, MIXL1, OLIG2, SLC28A2, CDC27, ATF2, LCN10, ANXA9, COLEC11, TLE6, ASIC3, RGS22, SLC22A7, KLHL25, ITGA3, TMEM79, FETUB, TRPT1, COX8C, GLYCTK,
ADAM33, CCNE2, KCNK7, NYX, TNRC18, SPRR2F, ARMS2, SLC47A2, ALX3, UBE2L5, HEPHL1, HJV, ASTE1, CRYZL2P-SEC16B, SH3D19, DRC1, ZNF432, LIPH, GPR37L1, NME5, SGCZ, DDAH2, ZNF775, P2RX7, NUP54,
VIRMA, PTCD3, ABHD1, PEAK3, ANKRD65, LRRC27, AKAP11, ANO6, MEF2C, OVCH2, LARS1, C1QL3, DRD3, DBI, GRID1, KCTD4, CPO, SLC35G6, ELK4, LYSET, CYP2A13, TEX12, APBB3, LDHAL6A, APOLD1,
H2BC3, PCDHGB1, EVI2A, ANKS4B, CCND2, FBRS, C1orf116, HRC, UNC45B, RAD9B, ZNF853, IL17B, LACTB2, NECTIN3, NPIPA5, ADRA1D, IGFLR1, SLC22A2, LY6G5B, SHISA8, TMEM248, NECAB2, CEACAM8, S100G, FLRT1,
BMP3, ZNF615, GDF9, DACH1, CBX4, SLC5A4, DNAI1, OVGP1, MEI1, LONRF1, ST3GAL1, BMP8B, IL17REL, MAP1A, ALDH1B1, GPR137C, TMEM171, C3orf80, PSORS1C1, H4C1, ALOX15B, DEFB131B, CERS3, CD248, CDH6,
GFRA3, PCDHGA7, RASL10A, BARX1, H2BC12, CLEC4G, RGPD3, SPTBN5, DKKL1, MAP3K6, MTNR1A, RNASE4, ACSS1, GNAI2, ID1, CFAP276, MYL7, PLEKHH1, CASKIN1, PHOX2A, SYT15B, TLR5, ZNF469, DAPL1, AARD,
C10orf105, FBXO32, CSF1R, KLK14, EBF1, MCHR2, RBM24, TMEM191C, EVI5L, BAIAP2L2, PPP1R37, SERTM1, ZNF566, EFCAB9, GOLGA8H, MTCP1, CCDC194, MATCAP2, CCDC121, B3GNT9, HLA-DQB1, PLA2G4B, SPDYA, CFAP100, CSGALNACT1,
MESP1, LRRC3, C11orf86, FOXG1, LY96, CRYL1, MRPL53, TRIM38, GLG1, ABI3, TAFA1, STAB1, LOXHD1, LCN2, SLC9A2, IAH1, NAALADL1, BYSL, CEND1, NDNF, FTCD, KCNH4, LRRTM2, TSBP1, ATP4A,
CD1D, CMTM4, RASSF6, ADAMTS4, FAM3B, KRT17, ADAM7, TMEM139, PTPN4, ATP10B, ADRA1A, NCF2, SLC16A13, TCL1A, C19orf85, TP53TG5, SYCE3, RNF39, CYP2U1, CAGE1, TPGS1, AIDA, ABTB1, MAPK15, PTGIR,
LCT, EPB41L2, PPP2CA, SLITRK3, C16orf96, CRYBB3, CLEC20A, SYN3, GRHL2, ZFP57, AGAP2, DNAH5, CBLL1, MINAR1, ORM2, DNAI2, ABCA9, RPL7A, SGCB, OR2AT4, ZIC4, LBX2, CXCR4, PCDHA4, EEF1AKMT2,
PLCL1, IPO13, MYO15A, PCP4L1, UXT, C4orf50, KIAA0825, ARMCX6, RBFOX1, ENTPD8, HRH3, NME8, HSPB2, TWIST1, SPAG4, CCDC170, POLL
